Rucaparib (phosphate)_NCI-H2122
Homo sapiens, Harmonizome dataset Tahoe Therapeutics Tahoe 100M Perturbation Atlas

Rucaparib (phosphate) perturbation in NCI-H2122 cell line (Tahoe Therapeutics)

Set type: drug perturbation
Association: gene-drug perturbation associations by differential expression of gene following drug perturbation
Measurement: gene expression by RNA-seq

Increased expression (100):
PDE4D ERO1A ELL2 NDRG1 ERRFI1 AKAP12 ITGA2 HOOK2 FAM13A KYNU HSP90B1 FN1 KMT2E CXCL8 SLTM ERC2 RUNX1 SAMD4A DSCAM ANXA2 SPTBN1 MGAT5 FHIP1A SMOC1 GRB10
B4GALT5 CDC73 GSK3B STC1 ADM PDE8A SLC2A1 DTNA DNAJC5 INHBA MCL1 MAL2 RAB1A EGLN3 PDE10A MYO1E PYGL CNOT2 AHNAK CCNY GPRC5A CSDE1 ATP11A WAC AGAP1
KIF5B FTH1 MYCBP2 LAMA4 DCBLD2 EIF4G2 ABHD17C MAST4 BNIP3L MXI1 HSP90AB1 PTBP2 LDHA LAMB3 ASH1L TJP1 CNOT1 PRKCSH NFKBIA ANKRD37 LRBA LPP ARRDC3 RNF145 BACE2
CD55 AFDN UBE2D3 STRN3 XRN2 KRT17 RHOA LOC102724023 UBA6 PTPRM NPEPPS SLC2A3 RICTOR ABI1 SNX9 MYO5B COPA CMIP SYNE2 FXR1 DIAPH2 ABLIM1 SETD5 VMP1 EGR1

Decreased expression (100):
TMSB10 VIM AK1 B2M PRKCA MT2A TRIO TM4SF1 SEC31A TXNRD1 BNIP3 FTL HLA-B JMJD1C RIGI APP KMT2A TAF15 CALU PTMA ZMYND8 SLC25A36 PFKFB3 MLLT3 S100A10
RPS11 TPI1 RPL19 NAP1L1 ZNF638 KRT19 EXT1 STAT1 SMYD3 SUPT3H BRD2 RPS21 TPT1 ZNFX1 METTL15 GNAS ZSWIM6 MAP4 TAS2R14 DDX17 SFTPA2 SP100 RPS3 STAU1 EFNA5
IGF2BP2 PARP14 TENT5A RPLP1 RPS19 RAB7A DLG1 KIF13A RPL11 MARCHF6 ERC1 RAB22A SND1 EXOC4 MBNL2 HNRNPH1 ANKIB1 FOXO3 CD44 LIMA1 ENO1 NME7 ZC3HAV1 THOC2 LOXL2
RPS25 TMEM165 EHBP1 IMMP2L RNF149 SASH1 SRP54 RPL38 SEPTIN2 PAN3 AFAP1 SERPINE1 NF1 KMT2C ARHGAP12 UBE2H NUMB TBC1D5 UBE2O MAP2K1 ANTXR2 BAIAP2L1 ADAM17 RSF1 ZMYM2
